Set: CPC006 PC3 24H-at-mlpcn csc-006-10.0
Species: Homo sapiens
Database: Enrichr library LINCS L1000 Chem Pert
Set type: genes differentially expressed after treatment with a drug or compound
Resource: https://clue.io/

Up-regulated or higher (181):
AAMDC, ABR, ACAP1, ACP1, ACSF2, ACTB, ACTG1, ACTN2, ADAM11, ADAMTS8, ADCY9, ADCYAP1, ADH1B, ADH5, AKR1C2, AKT1, ALDH1L1, ALDH3A1, ALG8, AMACR, ANP32A, ANXA2P1, ANXA2P2, AP1S1, AP2S1,
APOE, AQP1, AQP5, ARHGAP35, ARHGEF3, ASAH1, ASRGL1, ATF1, ATP1A1, ATP2C1, ATP6V0A2, ATXN1, ATXN10, AURKB, BCKDK, BCL10, BCL2L14, BCR, C2CD2L, C2CD5, CABP5, CALU, CARMIL1, CAV1, CAV2,
CAV3, CBLL1, CCDC106, CCDC86, CCL25, CDH3, CDHR1, CDKN2D, CEBPD, CEP72, CEP76, CFH, CHMP4A, CHRNA9, CHST5, CNTN1, COL1A2, COL8A2, COQ8B, CORIN, COX16, CPA4, CPD, CPED1, CRCP,
CRLF2, CROCC, CRTC1, CRTC3, CRY2, CTF1, CYP2R1, CYP2W1, DBH, DCAF10, DCTD, DDX3X, DEFB1, DNAH9, DNMT3L, DPM2, DRD2, DSE, DSG1, DYNC2LI1, DYNLT1, EDEM3, EEF1D, EHD1, ELAVL1,
EMC7, EMX1, ENSA, ENTREP3, EPN2, EPOR, ERLIN1, ETV2, EZH1, FAM13B, FAM149B1, FAM20B, FBXL12, FBXL6, FCER1G, FERRY3, FOXE1, FOXRED2, FRS3, FSCN1, FTSJ1, FUT1, FZD3, GAPDH, GAPVD1,
GDI2, GLRA3, GREM2, GRID2, GRIK1, GTSE1, H2BC8, H3C8, H4C1, HEMK1, HLF, HNRNPH3, HS2ST1, HSD17B11, IGHM, IL17RC, IL4R, JPT2, JUN, KCNJ1, KIF2C, LAP3, LDB3, LMO4, LOXL1,
MAIP1, MNAT1, MTMR7, MVB12B, NOSIP, NOTCH1, NR3C1, OR2B2, PCK2, PHKB, POLD4, POLE2, PPARG, PRKAG2, PRY, PTK2B, RBM15B, REX1BD, RPA2, RRP8, SNCA, THAP11, TJAP1, TRAPPC3, TRIM13,
TRMO, UBE2C, UBQLN2, UNC93B1, VWA7, YJU2

Down-regulated or lower (142):
- NR4A2 (nuclear receptor subfamily 4 group A member 2)
- EPS8L2 (EPS8 signaling adaptor L2)
- ST6GALNAC2 (ST6 N-acetylgalactosaminide alpha-2,6-sialyltransferase 2)
- LRRC41 (leucine rich repeat containing 41)
- ANKRD2 (ankyrin repeat domain 2)
- TIMM17B (translocase of inner mitochondrial membrane 17B)
- IFFO1 (intermediate filament family orphan 1)
- PRPF18 (pre-mRNA processing factor 18)
- CRYBB1 (crystallin beta B1)
- ATP5MJ (ATP synthase membrane subunit j)
- CHST3 (carbohydrate sulfotransferase 3)
- NTRK2 (neurotrophic receptor tyrosine kinase 2)
- GUCY1A2 (guanylate cyclase 1 soluble subunit alpha 2)
- ZC2HC1C (zinc finger C2HC-type containing 1C)
- MAPKAPK2 (MAPK activated protein kinase 2)
- USP7 (ubiquitin specific peptidase 7)
- PTPRC (protein tyrosine phosphatase receptor type C)
- SYNRG (synergin gamma)
- HBB (hemoglobin subunit beta)
- ARL1 (ARF like GTPase 1)
- IKBKE (inhibitor of nuclear factor kappa B kinase subunit epsilon)
- CLU (clusterin)
- STAT5B (signal transducer and activator of transcription 5B)
- OR7A5 (olfactory receptor family 7 subfamily A member 5)
- ANKHD1 (ankyrin repeat and KH domain containing 1)
- PAFAH1B3 (platelet activating factor acetylhydrolase 1b catalytic subunit 3)
- COMMD8 (COMM domain containing 8)
- CADM4 (cell adhesion molecule 4)
- PAFAH1B1 (platelet activating factor acetylhydrolase 1b regulatory subunit 1)
- COX6A1 (cytochrome c oxidase subunit 6A1)
- COL5A1 (collagen type V alpha 1 chain)
- AGK (acylglycerol kinase)
- WASF3 (WASP family member 3)
- CCNK (cyclin K)
- DDX3X (DEAD-box helicase 3 X-linked)
- P2RY14 (purinergic receptor P2Y14)
- TRAPPC6A (trafficking protein particle complex subunit 6A)
- APC2 (APC regulator of Wnt signaling pathway 2)
- HNF4A (hepatocyte nuclear factor 4 alpha)
- GABRG2 (gamma-aminobutyric acid type A receptor subunit gamma2)
- C19orf53 (chromosome 19 open reading frame 53)
- RMC1 (regulator of MON1-CCZ1)
- CASK (calcium/calmodulin dependent serine protein kinase)
- CYP1A1 (cytochrome P450 family 1 subfamily A member 1)
- CDC16 (cell division cycle 16)
- GRN (granulin precursor)
- GFI1B (growth factor independent 1B transcriptional repressor)
- CR2 (complement C3d receptor 2)
- CYP2C9 (cytochrome P450 family 2 subfamily C member 9)
- DAXX (death domain associated protein)
- LYRM1 (LYR motif containing 1)
- CD164 (CD164 molecule)
- ZDHHC6 (zDHHC palmitoyltransferase 6)
- AMD1 (adenosylmethionine decarboxylase 1)
- ADAM5 (ADAM metallopeptidase domain 5 (pseudogene))
- KIF14 (kinesin family member 14)
- KNL1 (kinetochore scaffold 1)
- LAMA3 (laminin subunit alpha 3)
- BCL2 (BCL2 apoptosis regulator)
- CYLD (CYLD lysine 63 deubiquitinase)
- MBTPS1 (membrane bound transcription factor peptidase, site 1)
- H2AC6 (H2A clustered histone 6)
- MIA2 (MIA SH3 domain ER export factor 2)
- TGFBR2 (transforming growth factor beta receptor 2)
- ENSA (endosulfine alpha)
- CNOT4 (CCR4-NOT transcription complex subunit 4)
- EED (embryonic ectoderm development)
- PEX11A (peroxisomal biogenesis factor 11 alpha)
- GPX7 (glutathione peroxidase 7)
- ALAD (aminolevulinate dehydratase)
- BCKDHB (branched chain keto acid dehydrogenase E1 subunit beta)
- NENF (neudesin neurotrophic factor)
- ATP6V1D (ATPase H+ transporting V1 subunit D)
- DDX5 (DEAD-box helicase 5)
- SPAG7 (sperm associated antigen 7)
- AHCYL2 (adenosylhomocysteinase like 2)
- CHRNA4 (cholinergic receptor nicotinic alpha 4 subunit)
- RECK (reversion inducing cysteine rich protein with kazal motifs)
- ACTR5 (actin related protein 5)
- CD47 (CD47 molecule)
- FGFR3 (fibroblast growth factor receptor 3)
- GNAS (GNAS complex locus)
- ADGRE3 (adhesion G protein-coupled receptor E3)
- GML (glycosylphosphatidylinositol anchored molecule like)
- PGGT1B (protein geranylgeranyltransferase type I subunit beta)
- FERMT2 (FERM domain containing kindlin 2)
- COPZ1 (coat protein complex I subunit zeta 1)
- DDX27 (DEAD-box helicase 27)
- OXCT1 (3-oxoacid CoA-transferase 1)
- CES3 (carboxylesterase 3)
- AMH (anti-Mullerian hormone)
- ADO (2-aminoethanethiol dioxygenase)
- CLN3 (CLN3 lysosomal/endosomal transmembrane protein, battenin)
- LINC01565 (long independently transcribed non-coding RNA 1565)
- ATP8B4 (ATPase phospholipid transporting 8B4 (putative))
- APPBP2 (amyloid beta precursor protein binding protein 2)
- ACTB (actin beta)
- AGGF1 (angiogenic factor with G-patch and FHA domains 1)
- CACNG1 (calcium voltage-gated channel auxiliary subunit gamma 1)
- ADGRA2 (adhesion G protein-coupled receptor A2)
- RBCK1 (RANBP2-type and C3HC4-type zinc finger containing 1)
- KIFBP (kinesin family binding protein)
- BCL6 (BCL6 transcription repressor)
- DBN1 (drebrin 1)
- DUSP3 (dual specificity phosphatase 3)
- CDC42EP3 (CDC42 effector protein 3)
- COPB2 (coat protein complex I subunit beta 2)
- CD86 (CD86 molecule)
- CLEC5A (C-type lectin domain containing 5A)
- CCL8 (C-C motif chemokine ligand 8)
- HPGDS (hematopoietic prostaglandin D synthase)
- ACAA2 (acetyl-CoA acyltransferase 2)
- H2AC4 (H2A clustered histone 4)
- GPR161 (G protein-coupled receptor 161)
- IDH1 (isocitrate dehydrogenase (NADP(+)) 1)
- CACNG2 (calcium voltage-gated channel auxiliary subunit gamma 2)
- COL4A6 (collagen type IV alpha 6 chain)
- GPATCH3 (G-patch domain containing 3)
- HLA-DMA (major histocompatibility complex, class II, DM alpha)
- TUBB6 (tubulin beta 6 class V)
- KRT31 (keratin 31)
- DDOST (dolichyl-diphosphooligosaccharide--protein glycosyltransferase non-catalytic subunit)
- CLDN11 (claudin 11)
- CEP68 (centrosomal protein 68)
- FOLH1 (folate hydrolase 1)
- DYRK1B (dual specificity tyrosine phosphorylation regulated kinase 1B)
- APLNR (apelin receptor)
- JMJD6 (jumonji domain containing 6, arginine demethylase and lysine hydroxylase)
- ANO10 (anoctamin 10)
- DTNB (dystrobrevin beta)
- PTK2 (protein tyrosine kinase 2)
- ANKLE2 (ankyrin repeat and LEM domain containing 2)
- CTSE (cathepsin E)
- FLJ11292
- DEGS1 (delta 4-desaturase, sphingolipid 1)
- ANXA3 (annexin A3)
- FXYD3 (FXYD domain containing ion transport regulator 3)
- DFFB (DNA fragmentation factor subunit beta)
- BTBD7 (BTB domain containing 7)
- COX5B (cytochrome c oxidase subunit 5B)
- CETP (cholesteryl ester transfer protein)
- SACK1E (scaffolding CK1 anchoring protein E)
